CPC014 PC3 24H-BRD-K14681867-10.0
Homo sapiens, Enrichr library LINCS L1000 Chem Pert

Set type: genes differentially expressed after treatment with a drug or compound
Resource: https://clue.io/

Up-regulated or higher (65):
- CLCNKB (chloride voltage-gated channel Kb)
- ADA (adenosine deaminase)
- HNRNPH3 (heterogeneous nuclear ribonucleoprotein H3)
- ARHGAP33 (Rho GTPase activating protein 33)
- PRR14 (proline rich 14)
- SMAD3 (SMAD family member 3)
- NPY4R (neuropeptide Y receptor Y4)
- PPFIBP2 (PPFIB scaffold protein 2)
- AKTIP (AKT interacting protein)
- SYNRG (synergin gamma)
- ARID4B (AT-rich interaction domain 4B)
- ATF2 (activating transcription factor 2)
- IMP4 (IMP U3 small nucleolar ribonucleoprotein 4)
- GREM1 (gremlin 1, DAN family BMP antagonist)
- ATN1 (atrophin 1)
- CD47 (CD47 molecule)
- FOXN3 (forkhead box N3)
- TCP11L1 (t-complex 11 like 1)
- AAGAB (alpha and gamma adaptin binding protein)
- AGFG2 (ArfGAP with FG repeats 2)
- ATF1 (activating transcription factor 1)
- EFCAB11 (EF-hand calcium binding domain 11)
- NEUROG3 (neurogenin 3)
- TAF7L (TATA-box binding protein associated factor 7 like)
- ABI2 (abl interactor 2)
- ETV2 (ETS variant transcription factor 2)
- NOS3 (nitric oxide synthase 3)
- TP53 (tumor protein p53)
- BRD3OS (BRD3 opposite strand)
- LST1 (leukocyte specific transcript 1)
- CTNNAL1 (catenin alpha like 1)
- ATIC (5-aminoimidazole-4-carboxamide ribonucleotide formyltransferase/IMP cyclohydrolase)
- RTN3 (reticulon 3)
- PDE4DIP (phosphodiesterase 4D interacting protein)
- CAPN1 (calpain 1)
- HAVCR1 (hepatitis A virus cellular receptor 1)
- ASPN (asporin)
- EIF5A (eukaryotic translation initiation factor 5A)
- IGF1R (insulin like growth factor 1 receptor)
- APOE (apolipoprotein E)
- GRK6 (G protein-coupled receptor kinase 6)
- ABHD6 (abhydrolase domain containing 6, acylglycerol lipase)
- ATP6V0A1 (ATPase H+ transporting V0 subunit a1)
- ADRA2B (adrenoceptor alpha 2B)
- APEH (acylaminoacyl-peptide hydrolase)
- PVR (PVR cell adhesion molecule)
- EIF1AX (eukaryotic translation initiation factor 1A X-linked)
- GLO1 (glyoxalase I)
- ANK1 (ankyrin 1)
- KCNK5 (potassium two pore domain channel subfamily K member 5)
- ARHGAP32 (Rho GTPase activating protein 32)
- AURKA (aurora kinase A)
- GTPBP8 (GTP binding protein 8)
- CCDC144A (coiled-coil domain containing 144A)
- EPAS1 (endothelial PAS domain protein 1)
- DUSP22 (dual specificity phosphatase 22)
- CCNA2 (cyclin A2)
- HBB (hemoglobin subunit beta)
- PPIA (peptidylprolyl isomerase A)
- ARHGAP12 (Rho GTPase activating protein 12)
- BEX4 (brain expressed X-linked 4)
- SNX6 (sorting nexin 6)
- TAPBPL (TAP binding protein like)
- CRYZ (crystallin zeta)
- EIF3A (eukaryotic translation initiation factor 3 subunit A)

Down-regulated or lower (60):
CDK2, GART, GABRG2, RAB27A, DDR1, COBLL1, LINC00652, OXCT1, CROCC, GMIP, P4HTM, SLC37A4, TRIM2, ZNF586, GDI2, GFER, GUCY1A2, ARFIP1, ALOX12B, GNB3, AKT1, CDKN2D, GPX7, MROH9, LINC01565,
APC2, TGFBR2, CAPRIN2, SOX11, BRCA2, APOC4, C11orf71, HLA-DMA, BCAT1, BZW1, CDHR1, AP1M2, EIF4EBP1, HMGCS1, FOLH1, ARL1, CHD7, RFX5, ADAM17, ACAA2, SMNDC1, AMH, COASY, GABRR2, HMGCR,
ASGR2, CCL18, CHRNA4, SH3BP5, ALOX12, DDX19A, GRN, EED, CNOT4, STAT5B
